Gene list: CRCGN014_HEPG2_3H:F15
Species: Homo sapiens
Database: Harmonizome dataset Carcinogenome Chemical Perturbation Carcinogenicity Signatures
Description: c.i. acid red 114 40.2 um perturbation at 3 h in HEPG2 (Carcinogenome)
Set type: small molecule perturbation
Association: gene-small molecule perturbation associations by differential expression of gene following small molecule perturbation
Measurement: gene expression by L1000 assay

Increased expression (20):
PPARG, CXCL2, CASP2, UBQLN2, STIMATE, ABHD6, NOSIP, AMDHD2, CSK, KIF14, GNAI1, INPP4B, MAPKAPK5, SLC25A14, CBR3, BMP4, SYNE2, RAB11FIP1, GRB10, PNKP

Decreased expression (17):
- IARS2 (isoleucyl-tRNA synthetase 2, mitochondrial)
- CCNB2 (cyclin B2)
- GNAS (GNAS complex locus)
- OXA1L (OXA1L mitochondrial inner membrane insertase)
- CD320 (CD320 molecule)
- CNDP2 (carnosine dipeptidase 2)
- TBC1D31 (TBC1 domain family member 31)
- ZDHHC6 (zDHHC palmitoyltransferase 6)
- ANKRD10 (ankyrin repeat domain 10)
- SLC7A5 (solute carrier family 7 member 5)
- LAP3 (leucine aminopeptidase 3)
- ST6GALNAC2 (ST6 N-acetylgalactosaminide alpha-2,6-sialyltransferase 2)
- PARP2 (poly(ADP-ribose) polymerase 2)
- NT5DC2 (5'-nucleotidase domain containing 2)
- ACR (acrosin)
- TSKU (tsukushi, small leucine rich proteoglycan)
- HMOX1 (heme oxygenase 1)
